Organism: Homo sapiens
Source: Enrichr library LINCS L1000 Chem Pert
Set type: genes differentially expressed after treatment with a drug or compound
Resource: https://clue.io/

Up-regulated or higher (32):
ABI2 ALDH9A1 ALDOA AMZ2 APOE ATRAID B3GALT2 CCDC144A CCL19 CCND2 CDC40 CFAP68 CLEC1B CUL4B DDB2 ESR1 FBXO11 FOXC2 GNL3L H2BC4 IL21R NVL OPRM1 PIK3R3 PNP
PWP1 RAD50 SH3BP5 TAF1A TIPARP ZNF783 ZNHIT6

Down-regulated or lower (40):
- ACTB (actin beta)
- ADAM5 (ADAM metallopeptidase domain 5 (pseudogene))
- AGXT (alanine--glyoxylate aminotransferase)
- ANKRD27 (ankyrin repeat domain 27)
- ANO10 (anoctamin 10)
- ANXA3 (annexin A3)
- APPBP2 (amyloid beta precursor protein binding protein 2)
- ARFIP1 (ARF interacting protein 1)
- ASTN1 (astrotactin 1)
- ATP7A (ATPase copper transporting alpha)
- BCAT1 (branched chain amino acid transaminase 1)
- BCL6 (BCL6 transcription repressor)
- CD7 (CD7 molecule)
- CDC16 (cell division cycle 16)
- CDH18 (cadherin 18)
- CES3 (carboxylesterase 3)
- COL4A6 (collagen type IV alpha 6 chain)
- COL5A1 (collagen type V alpha 1 chain)
- CSGALNACT2 (chondroitin sulfate N-acetylgalactosaminyltransferase 2)
- DBN1 (drebrin 1)
- DCAKD (dephospho-CoA kinase domain containing)
- DLX4 (distal-less homeobox 4)
- DUSP3 (dual specificity phosphatase 3)
- FOLH1 (folate hydrolase 1)
- FXYD3 (FXYD domain containing ion transport regulator 3)
- GAS7 (growth arrest specific 7)
- GNAS (GNAS complex locus)
- GPLD1 (glycosylphosphatidylinositol specific phospholipase D1)
- GUCY1A2 (guanylate cyclase 1 soluble subunit alpha 2)
- IL17RC (interleukin 17 receptor C)
- LAGE3 (L antigen family member 3)
- LSR (lipolysis stimulated lipoprotein receptor)
- MTCL1 (microtubule crosslinking factor 1)
- MYL9 (myosin light chain 9)
- NENF (neudesin neurotrophic factor)
- SMC4 (structural maintenance of chromosomes 4)
- TGM3 (transglutaminase 3)
- TRAM2 (translocation associated membrane protein 2)
- WASF3 (WASP family member 3)
- YRDC (yrdC N6-threonylcarbamoyltransferase domain containing)

Gene set: CPC006 MCF7 24H-BRD-K89329876-40.0
